Organism: Homo sapiens
Source: Harmonizome dataset CMAP Signatures of Differentially Expressed Genes for Small Molecules
Set type: small molecule perturbation
Association: gene-small molecule associations by differential expression of gene following small molecule perturbation
Measurement: gene expression by microarray

Increased expression (100):
- AAR2 (AAR2 splicing factor)
- ABCB4 (ATP binding cassette subfamily B member 4)
- ACTN2 (actinin alpha 2)
- AP1B1 (adaptor related protein complex 1 subunit beta 1)
- AP4S1 (adaptor related protein complex 4 subunit sigma 1)
- AQP1 (aquaporin 1 (Colton blood group))
- ARFRP1 (ARF related protein 1)
- ATAD3A (ATPase family AAA domain containing 3A)
- AVL9 (AVL9 cell migration associated)
- BCL7B (BAF chromatin remodeling complex subunit BCL7B)
- BMP1 (bone morphogenetic protein 1)
- BMP2K (BMP2 inducible kinase)
- CCRL2 (C-C motif chemokine receptor like 2)
- CDC42BPA (CDC42 binding protein kinase alpha)
- CEP290 (centrosomal protein 290)
- CLCC1 (chloride channel CLIC like 1)
- CLGN (calmegin)
- CNOT3 (CCR4-NOT transcription complex subunit 3)
- CREM (cAMP responsive element modulator)
- CSNK1E (casein kinase 1 epsilon)
- CXCL2 (C-X-C motif chemokine ligand 2)
- CYB561 (cytochrome b561)
- CYFIP1 (cytoplasmic FMR1 interacting protein 1)
- DENND5B (DENN domain containing 5B)
- DNAJB9 (DnaJ heat shock protein family (Hsp40) member B9)
- DNMBP (dynamin binding protein)
- DUSP1 (dual specificity phosphatase 1)
- EGR1 (early growth response 1)
- ELL2 (elongation factor for RNA polymerase II 2)
- EPS8L1 (EPS8 signaling adaptor L1)
- FHL3 (four and a half LIM domains 3)
- GLG1 (golgi glycoprotein 1)
- GMPPA (GDP-mannose pyrophosphorylase A)
- GMPPB (GDP-mannose pyrophosphorylase B)
- GNA11 (G protein subunit alpha 11)
- HDLBP (high density lipoprotein binding protein)
- HSF1 (heat shock transcription factor 1)
- HSPA13 (heat shock protein family A (Hsp70) member 13)
- IFIT1 (interferon induced protein with tetratricopeptide repeats 1)
- INO80B (INO80 complex subunit B)
- ITGAX (integrin subunit alpha X)
- KYNU (kynureninase)
- LSS (lanosterol synthase)
- MAPK7 (mitogen-activated protein kinase 7)
- MBD3 (methyl-CpG binding domain protein 3)
- MCTP2 (multiple C2 and transmembrane domain containing 2)
- MINK1 (misshapen like kinase 1)
- MIR22HG (MIR22 host gene)
- N4BP1 (NEDD4 binding protein 1)
- NEB (nebulin)
- NEMF (nuclear export mediator factor)
- NLRX1 (NLR family member X1)
- NR4A1 (nuclear receptor subfamily 4 group A member 1)
- NR4A2 (nuclear receptor subfamily 4 group A member 2)
- NR4A3 (nuclear receptor subfamily 4 group A member 3)
- NRP1 (neuropilin 1)
- NT5E (5'-nucleotidase ecto)
- OAS1 (2'-5'-oligoadenylate synthetase 1)
- OCEL1 (occludin/ELL domain containing 1)
- PCGF3 (polycomb group ring finger 3)
- PDLIM7 (PDZ and LIM domain 7)
- PEX11A (peroxisomal biogenesis factor 11 alpha)
- PGM3 (phosphoglucomutase 3)
- PLEKHF1 (pleckstrin homology and FYVE domain containing 1)
- POLG (DNA polymerase gamma, catalytic subunit)
- PPIL2 (peptidylprolyl isomerase like 2)
- PRKCZ (protein kinase C zeta)
- PROS1 (protein S)
- RANBP3 (RAN binding protein 3)
- RCHY1 (ring finger and CHY zinc finger domain containing 1)
- RGS16 (regulator of G protein signaling 16)
- RPL10 (ribosomal protein L10)
- RPL7 (ribosomal protein L7)
- SCARB1 (scavenger receptor class B member 1)
- SCML1 (Scm polycomb group protein like 1)
- SEC24D (SEC24 homolog D, COPII component)
- SIGLEC9 (sialic acid binding Ig like lectin 9)
- SLC11A2 (solute carrier family 11 member 2)
- SLC25A17 (solute carrier family 25 member 17)
- SLC39A7 (solute carrier family 39 member 7)
- SRPK2 (SRSF protein kinase 2)
- STK16 (serine/threonine kinase 16)
- STK17B (serine/threonine kinase 17b)
- SULT1A2 (sulfotransferase family 1A member 2)
- SUV39H1 (SUV39H1 histone lysine methyltransferase)
- TLR8 (toll like receptor 8)
- TMCC1 (transmembrane and coiled-coil domain family 1)
- TNS1 (tensin 1)
- TRPV1 (transient receptor potential cation channel subfamily V member 1)
- UBOX5 (U-box domain containing 5)
- VCAN (versican)
- VNN1 (vanin 1)
- ZBTB22 (zinc finger and BTB domain containing 22)
- ZBTB43 (zinc finger and BTB domain containing 43)
- ZFYVE16 (zinc finger FYVE-type containing 16)
- ZFYVE9 (zinc finger FYVE-type containing 9)
- ZNF426 (zinc finger protein 426)
- ZNF444 (zinc finger protein 444)
- ZNF609 (zinc finger protein 609)
- ZNF675 (zinc finger protein 675)

Decreased expression (96):
- ERCC8 (ERCC excision repair 8, CSA ubiquitin ligase complex subunit)
- LPAR6 (lysophosphatidic acid receptor 6)
- MYL5 (myosin light chain 5)
- DHRS9 (dehydrogenase/reductase 9)
- FAM50B (family with sequence similarity 50 member B)
- FKBP9 (FKBP prolyl isomerase 9)
- ZNF250 (zinc finger protein 250)
- BCL2L2 (BCL2 like 2)
- ZNF32 (zinc finger protein 32)
- RNF44 (ring finger protein 44)
- ERN2 (endoplasmic reticulum to nucleus signaling 2)
- GFI1 (growth factor independent 1 transcriptional repressor)
- POMGNT1 (protein O-linked mannose N-acetylglucosaminyltransferase 1 (beta 1,2-))
- CWC25 (CWC25 spliceosome associated protein)
- GATB (glutamyl-tRNA amidotransferase subunit B)
- TXLNG (taxilin gamma)
- LTB (lymphotoxin beta)
- PLEKHA5 (pleckstrin homology domain containing A5)
- PFKL (phosphofructokinase, liver type)
- MBTD1 (mbt domain containing 1)
- MINDY1 (MINDY lysine 48 deubiquitinase 1)
- FAM174C (family with sequence similarity 174 member C)
- WNT10B (Wnt family member 10B)
- ITGB7 (integrin subunit beta 7)
- ZMAT5 (zinc finger matrin-type 5)
- MXD3 (MAX dimerization protein 3)
- ATP6V0E2 (ATPase H+ transporting V0 subunit e2)
- SAV1 (salvador family WW domain containing protein 1)
- LAMP5 (lysosome associated membrane protein 5)
- ZC3H3 (zinc finger CCCH-type containing 3)
- SMYD5 (SMYD family member 5)
- SGTA (small glutamine rich tetratricopeptide repeat co-chaperone alpha)
- ASB6 (ankyrin repeat and SOCS box containing 6)
- ZNF223 (zinc finger protein 223)
- PARPBP (PARP1 binding protein)
- AAAS (aladin WD repeat nucleoporin)
- HIVEP3 (HIVEP zinc finger 3)
- GNA13 (G protein subunit alpha 13)
- GSTM2 (glutathione S-transferase mu 2)
- RRP9 (ribosomal RNA processing 9, U3 small nucleolar RNA binding protein)
- HRAS (HRas proto-oncogene, GTPase)
- DHX35 (DEAH-box helicase 35)
- TBX19 (T-box transcription factor 19)
- DNAJC17 (DnaJ heat shock protein family (Hsp40) member C17)
- MGC12488
- NFE2 (nuclear factor, erythroid 2)
- SLC35E3 (solute carrier family 35 member E3)
- PARG (poly(ADP-ribose) glycohydrolase)
- PJA1 (praja ring finger ubiquitin ligase 1)
- KMT5A (lysine methyltransferase 5A)
- RNF31 (ring finger protein 31)
- ZDHHC11 (zDHHC palmitoyltransferase 11)
- APH1B (aph-1B gamma-secretase subunit)
- GPR63 (G protein-coupled receptor 63)
- CGREF1 (cell growth regulator with EF-hand domain 1)
- USP6 (ubiquitin specific peptidase 6)
- C1QTNF3 (C1q and TNF related 3)
- MCRS1 (microspherule protein 1)
- SLC2A9 (solute carrier family 2 member 9)
- WWC2 (WW and C2 domain containing 2)
- VASH1 (vasohibin 1)
- ADAP2 (ArfGAP with dual PH domains 2)
- MAGEF1 (MAGE family member F1)
- UBQLN4 (ubiquilin 4)
- NR1H2 (nuclear receptor subfamily 1 group H member 2)
- SALL2 (spalt like transcription factor 2)
- ETV4 (ETS variant transcription factor 4)
- PLS1 (plastin 1)
- RPS6KB2 (ribosomal protein S6 kinase B2)
- RPL23AP32 (ribosomal protein L23a pseudogene 32)
- SLC9A8 (solute carrier family 9 member A8)
- PEX13 (peroxisomal biogenesis factor 13)
- GNG11 (G protein subunit gamma 11)
- ADPRM (ADP-ribose/CDP-alcohol diphosphatase, manganese dependent)
- ARHGEF3 (Rho guanine nucleotide exchange factor 3)
- RGL1 (ral guanine nucleotide dissociation stimulator like 1)
- MRPL52 (mitochondrial ribosomal protein L52)
- GIMAP6 (GTPase, IMAP family member 6)
- YEATS4 (YEATS domain containing 4)
- LOC202181
- ANAPC2 (anaphase promoting complex subunit 2)
- TLE5 (TLE family member 5, transcriptional modulator)
- NPFFR1 (neuropeptide FF receptor 1)
- TIPARP (TCDD inducible poly(ADP-ribose) polymerase)
- RNPEPL1 (arginyl aminopeptidase like 1)
- DPY19L2P2 (DPY19L2 pseudogene 2)
- CISH (cytokine inducible SH2 containing protein)
- IL24 (interleukin 24)
- IL4R (interleukin 4 receptor)
- SHPK (sedoheptulokinase)
- ANKFY1 (ankyrin repeat and FYVE domain containing 1)
- MBIP (MAP3K12 binding inhibitory protein 1)
- SLPI (secretory leukocyte peptidase inhibitor)
- SLC25A10 (solute carrier family 25 member 10)
- MLC1 (modulator of VRAC current 1)
- CBFA2T3 (CBFA2/RUNX1 partner transcriptional co-repressor 3)

Gene list: naringenin-1342
